Organism: Homo sapiens
Source: ChEA3 benchmark signatures
Content: genes that go up after a single transcription factor is knocked out, knocked down or overexpressed (GEO study)

Genes (143):
POMT1, TMEM9, TTF1, CT62, COLGALT2, AKR1C3, HILPDA, B3GAT2, SLC5A2, LINC02076, DNAAF2, RPL36, SDC2, CCL20, RGS7BP, RHOBTB1, BAIAP3, MBOAT1, TFF1, TMEM216, METTL2B, IP6K3, PRDM7, OCM2, C2CD5,
HDAC10, SYT6, N4BP2L2-IT2, FAM151A, CSAG3, IGFL2, VIPR1, ASPSCR1, CERCAM, CDH13, H2AC16, CLEC4A, ACO2, RAMAC, UBQLN1, WFDC5, RIT1, PRSS1, OVGP1, BTBD17, ANO6, CHCHD7, CAMK4, ZNF646, SPATA45,
PSMG2, CEND1, TMEM61, ATOX1, ALDH3B2, SELPLG, CCDC12, EBPL, FXYD6, SAMD1, FABP3P2, ZDHHC13, CDH23, HARS2, COQ10A, SYNE3, APOL1, CDC45, TDRD5, TPM2, PCP2, GPALPP1, RAB6B, PKMYT1, NAIP,
LDHAL6B, TSSC4, NPIPB5, AGRP, OAS2, RPTN, SLC44A1, KLF17P1, NUDT18, HLF, RBMX2, TMSB15A, ALOX12B, NPHP1, SLC39A10, RABL3, CNFN, ZNF563, DECR2, OXR1, MFSD1, ASB4, DUSP4, TTC1, FBXL7,
DEFB123, MYB, DOCK6, DANCR, POLR2F, IQCH-AS1, SPNS1, APOF, BCLAF1, MRPS15, BATF, BMP5, PTS, ZDHHC12, C3, NAT1, YIPF1, DRC4, SLC4A7, RNF139, SCN3B, GDAP1L1, NTRK2, ARL4A, FAM220A,
POM121L10P, SNAP91, EIF2D, RTN4RL1, PLAU, PRSS50, IFNA8, SLC37A3, SCNN1G, ZNF468, SAAL1, ALDH7A1, NUDT3, YARS2, FAM167B, SDC1, BMP7, ZFR2

Experiment: MYC KD HUMAN GSE5823 CREEDSID GENE 2220 UP
